PTGFR knockdown 96h MCF7
Homo sapiens, Enrichr library L1000 Kinase and GPCR Perturbations

Set type: genes differentially expressed after knockdown, knockout, mutation or overexpression of the named gene
Resource: https://clue.io/

Up-regulated or higher (300):
AAK1, ACTL6A, ADAM17, ADAM18, ADAT1, ADGRV1, ADRA1A, AGBL3, ALPK1, AMELX, ANXA13, ANXA2P3, ASIC3, ASPHD1, ATP6V1C1, ATP6V1G2, B3GALT1, BAIAP3, BDKRB1, BLVRA, BPESC1, BTN2A2, CACFD1, CBFA2T3, CCDC30,
CCL13, CCL24, CCZ1B, CD80, CDC14A, CDC40, CDC50A, CDKL1, CEP164, CEP57, CEP97, CFAP43, CFAP45, CHAT, CHMP5, CLCA3P, CLN8, CLOCK, CLTC, CMKLR2, COL8A1, CORT, COX7C, CSNK1G3, CTAGE1,
CXXC1, CYP2A7P1, CYRIB, DAXX, DDR1-DT, DENND6B, DHX15, DMWD, DNAH9, DNASE1, DPP6, DR1, DSTNP2, EDA, EFR3B, EIF5A2, EPN3, ESR2, EXOSC7, EYA4, FAABTP, FBXW10B, FCRL2, FKBPL, FLJ20712,
FOXE3, FSTL4, FUT5, GFOD1, GLT8D2, GNGT1, GPR12, GPR39, GPR75, GSC2, GUCA1A, H2AC13, H2AC18, H2AP, H3C6, H4C4, HACD2, HAND1, HCG9, HECW1, HNRNPA3P1, HOXA5, HOXB8, HPX, HRH4,
HYMAI, IFNA16, IFNA2, IFT56, IFT57, IL18BP, IL1A, IL1RAPL1, INE1, KCNE2, KCNJ5, KCNJ6, KCNK5, KCNQ1, KDM3A, KDM8, KIAA0753, KIAA1614, KIF17, KIR3DS1, KLHL28, KLHL35, KPNA5, KRT19P2, KRT33B,
KRT37, LAS1L, LCOR, LINC00837, LOC100287387, LOC100505960, LOC257152, LOC441204, LOC51145, LOC729164, LPAL2, LRRC19, LRRN2, LTC4S, MACF1, MAGOH2P, MAK, MAP3K8, MASP1, MBD1, MBP, MCF2L2, MED18, MFSD11, MICAL1,
MICOS10P1, MORC2, MREG, MROH9, MRPL24, MSI1, MSL3, MTCL2, MTRF1L, MVP, MYEF2, MYO7A, N4BP2L2-IT2, NAIP, NANOG, NAP1L4, NAT8, NAV3, NEMF, NOX3, NPHP1, NR5A1, NUDT7, NXPE3, OPN1SW,
OR2B2, OR2B6, OR3A2, OR7E19P, OSGIN1, OSGIN2, PCDH11X, PCDH11Y, PCDHGA1, PCDHGA8, PCDHGB5, PCK2, PDE1C, PDE6H, PDYN, PHC3, PHF7, PIAS2, PKD2L1, PMS2P4, PNPLA3, PPIAL4A, PRICKLE3, PRMT7, PRO2964,
PROP1, PROZ, PSG11, PTENP1, PTRH2, PTTG2, RAB40A, RAB9BP1, RAF1, RAVER2, RERE, REST, RFPL1, RFPL3, RFX1, RFX5, RHO, RHOBTB2, RIMS1, RIN1, RIOK3, RNF5, RPE65, RPGR, RPL35A,
RPL5, RPS14, RPS19, RPS3A, RREB1, RSAD2, RSPH14, SCARB1, SCO2, SETDB1, SIRT6, SLC28A2, SLC33A1, SLC35E2B, SLC4A10, SMG1, SMYD3, SNRPN, SNX2, SP2, SPATA31F2P, SPTAN1, SRSF8, SSTR4, SSX2IP,
SSX3, SYNGR1, SYT12, TAF1, TAS2R8, TBX5, TEX13B, TEX41, TFPT, TIMM22, TMEM134, TMEM41B, TPT1, TREX1, TRPC3, TSC2, TSPAN2, TSPAN5, TTI1, TTPAL, TUB, UBA7, ULK4, URI1, USP19,
VAV3, VEZT, VN1R1, VPS53, VPS9D1, WNT2B, YRDC, YTHDF3, ZBBX, ZBTB33, ZKSCAN8, ZNF154, ZNF221, ZNF223, ZNF224, ZNF273, ZNF355P, ZNF419, ZNF471, ZNF549, ZNF550, ZNF674, ZNF696, ZNF710, ZNF79

Down-regulated or lower (300):
ABAT, ACADS, ACIN1, ADGRF5, ADRB2, AGO1, AHCTF1, AKAP1, ALDH7A1, ANAPC1, ARFRP1, ARHGEF11, ARHGEF9, ARMH3, ATP6V0A2, ATXN7L1, BICDL1, BIRC5, BRD7P3, BUB1, C22orf31, C9, CACNA1G, CACNA2D1, CACNG1,
CARD9, CCDC134, CCDC40, CCDC71, CD33, CDC25A, CDC42, CDH20, CDK4, CEBPE, CEBPZ, CEMIP2, CEND1, CENPI, CENPN, CHAF1B, CHMP1A, CHRNB1, CHRND, CLASP2, CLDN5, CLEC1A, CLPS, CRBN, CREG1,
CRHR1, CSTF1, CSTF2, CTDNEP1, CYC1, CYP24A1, CYP2A13, DCAF8, DDX19A, DHRS12, DHX38, DIDO1, DIO1, DKK4, DKKL1, DNAAF8, DPEP1, DTL, DUSP3, EEF1AKMT2, ELAC1, EPB41L2, ERAL1, ERAP2, ERCC8,
ESD, ESRRB, ETV6, EXO1, EYA3, FAM120C, FBXO5, FOLH1, FRS3, GABRA3, GEMIN2, GGA2, GIP, GMPR2, GNB1, GPATCH8, GPN3, GTF3C2, H2BC13, HEATR1, HIPK3, HJURP, HMGB1, HMGCS1, HNRNPUL1,
HOMER1, HOXB3, HOXD13, HPSE2, HS2ST1, HTR1A, ICMT, IL11RA, IL13, IL4, IL9, INS, IQCB1, IRGC, ITGAE, JAK2, KANK1, KANK3, KANSL3, KCNC3, KCNQ4, KHK, KIF20B, KMT5A, KRT76,
KRT81, LARP6, LFNG, LIG3, LILRB3, LIM2, LOC400084, LOC440434, LOC440792, LOC80054, LRIT1, LRRC75B, LYRM9, MAFK, MAGEB3, MALT1, MAOB, MAP3K9, MAP6D1, MAPK1, MAPK8IP1, MARCHF2, MAVS, MED22, MFAP3,
MIA2, MLYCD, MOCS3, MOGS, MPHOSPH10, MSH6, MST1, MTARC1, MVD, MYH3, MYOD1, NAGK, NAGLU, NAP1L1, NCLN, NECTIN1, NEUROG3, NF1, NFKBIA, NKX2-8, NMUR1, NOL6, NOL8, NOL9, NOS1,
NOS2, NPAS3, NRL, NUDT1, NUP107, NYX, OGFOD3, OLIG2, OPRL1, ORC5, P4HTM, PADI4, PAK2, PALB2, PARL, PARVB, PBRM1, PCDHA3, PCLAF, PDCD11, PDX1, PI4KB, PLEKHA1, PLEKHM2, PLLP,
PML, PMP22, POP4, POU6F1, PPFIA2, PPM1G, PPP2R2B, PPWD1, PRCP, PREB, PSMC3IP, PTPN21, PUS7, PYY2, QTGAL, RBBP9, RBM17, RBPMS, RETN, RGP1, RIPOR1, RP2, RRM1, RUFY1, RUNX2,
SAE1, SAR1B, SCG2, SDAD1, SEC14L4, SEMA3F, SENP2, SETD4, SIGLEC5, SIRPB1, SIX6, SLC23A2, SLC26A1, SLC35C1, SLC37A4, SLC5A6, SLC67A2, SLC6A2, SLC6A7, SMAD9, SMC6, SMPD1, SNAP91, SNTB2, SNX27,
SPATA31C2, SPR, SRRD, SSR3, STARD8, STMN2, STOM, STX11, SUPT6H, SZRD1, TARDBP, TBC1D1, TCF3, TEDC2, TENT5C, THNSL2, TIMELESS, TIPARP, TM9SF1, TMEM127, TMEM147, TMEM214, TMPRSS3, TPSAB1, TRAM2,
TRAPPC9, TRIM26, TRIM33, TRPM3, TRPV1, TTC38, TXNL4B, TYRO3, UBE2D1, UBE2D4, UBOX5, UTP14C, VDAC1, WAS, WDCP, WDR70, WDR77, WFDC8, WTAP, ZBTB14, ZBTB7B, ZER1, ZMYM2, ZNF200, ZNF286A
